CDK1 knockdown 96h HA1E
Homo sapiens, Enrichr library L1000 Kinase and GPCR Perturbations

Set type: genes differentially expressed after knockdown, knockout, mutation or overexpression of the named gene
Resource: https://clue.io/

Up-regulated or higher (300):
IGSF9B, LBX1, C3orf18, DCLK2, HGC6.3, GRIN2B, GABRB1, LLPH, RUNX2, FRMPD4, FCAR, DOCK6, GRM7, MMP16, PCDHA2, ATXN7L1, SIGLEC8, SCIN, LOC57399, UTF1, PCDHGA1, GIPR, CDK5R2, SYT5, GAB1,
TNFRSF25, ARHGDIG, CDKL5, NTN3, THRA, FOXL1, SNED1, SRGAP3, AKAP6, SIK2, APC, GPR6, HERC2P3, TCL6, PARD6A, FICD, DDX3X, LAMB4, ZNF506, LOC100287483, PAK5, CNGB1, ATXN2L, PPARD, GPR50,
CRHR1, ASPM, SP4, KLF8, ACAP2, CCT8L2, TAS2R9, KCND2, SMG6, ADAP1, R3HDM1, LOC100130331, OPCML, HOOK2, IGH, PHC3, GON4L, HOXA2, KIAA0509, ERC2-IT1, EGR4, RBPJL, CFAP410, ATP2B3, ANKH,
LAMA4, ZFHX2, MGAT3, DKFZP434C153, LOC100294145, SNX27, NEK2, ABHD6, RPS28, MAFB, IQSEC2, GH2, FLRT1, COQ8B, MYH15, KCNH4, KIF25-AS1, LOC157562, KANK3, ZNF813, THAP3, OR3A2, MTRF1L, CCDC93, ZNF362,
FAABTP, ZNF614, CUL2, COL11A2, LOC441204, HOXA6, KIF15, PSMD2, EXTL1, ATF6B, TRO, GPR75, ZP2, ZXDB, FXYD7, IRGQ, OPN1SW, KCNQ1DN, CRACDL, ZNF257, CHRNA4, KMT2A, RGS14, DRP2, SCN2B,
CHD5, GNAO1, EVI5, ZNF3, NPFF, KCNQ4, AGAP2, CNOT4, MCFD2, VIPR2, CYB561, RUNDC3A, UNC13A, TREH, FOXD3, ORAI2, ZNF335, CDH22, JPH3, CYTH2, GUCA1A, ABR, GRIA3, BET1L, UBR5,
SLC52A1, MIP, KLHL18, BTNL3, RSBN1, TULP1, SHH, CAMK2A, SMC1A, ZSCAN2, RALGPS1, FAM168A, MYL10, BMPR2, TAOK2, NLRP3, IFT122, XYLB, HCN2, H4C7, CLCN6, PRKN, PEX16, TMEM59L, PRKAR1B,
SLC2A11, FFAR3, FGF23, NTSR2, PBX2, MTCH1, TONSL, NEU2, PDZD7, PDS5B, HUWE1, BUB1, NAA40, NOVA2, NR2C2, ACTL6B, NRP1, MYRF, PRDM11, MLL4, GRTP1, HAP1, RAB3A, ADGRB1, QSER1,
CORT, TCEAL2, TUBA8, GAGE1, SYN3, HS2ST1, ZFR2, KIF1A, APC2, DBF4B, ZFP2, SLC9A7, YBX2, HTR1E, RBP4, SLC22A13, EPHA1, KCNK10, ARHGEF4, NDUFB7, HOXD12, CEP135, XIST, NDUFAF5, GNRH1,
RAG2, ZBTB7A, NRF1, VPS13B, PLCL2, CADPS, CRY2, LAMA1, STAP2, EEA1, AKR1C2, KIAA1549L, LIN7B, MYO7B, CMA1, FLJ11292, ELP6, ACSL6, MMP24, KRT19P2, KLHL1, DHRS3, HNF1A, TUBB7P, MATN1,
ZNF613, GP5, GRIN1, CACNA1G, GDF9, MAN1A2, TRPC5, TNPO2, LPAR4, SNCG, BCL9, DOK3, IKZF1, MAPK11, HPCAL4, FLJ20712, VENTX, FAM106A, MILR1, LFNG, HMGA1, ZNF696, CALY, CCNB1, PADI4,
HOXB3, PPIP5K1, KIDINS220, CIITA, HNF4A, RFXAP, PSD, VENTXP1, NECTIN1, TRBV10-2, RFPL1S, TUBGCP4, MEGF8, SEMA6B, SLITRK2, EPB41L5, PRDM12, FBXW10B, PCDHGA8, DGKB, DLGAP2, HTR7P1, NRXN2, PDX1, ZC3H7B

Down-regulated or lower (300):
NMT1 KCNA2 NAA80 ERBB3 HSPD1 STRADA EFCAB6 TTTY2 RCC1L IFNB1 FOXD2 EXOSC2 FASTKD4 REN C5AR2 EDRF1 LINC01587 VPS4B GPR132 PSMC1 FHL2 PEX11B ZNF24 CDH7 RPS6
NECTIN2 CCIN NCKIPSD PYGL OR1F2P LINC00474 TAGLN BTG4 ZC2HC1C PZP OR7A17 DHRS7 CNTN5 CDC6 MTNR1B SARDH LY6G5C TP53AIP1 ATP5MC2 MTNR1A PGK2 SPTLC2 INVS SLC6A16 FAM149B1
ATP6V1D CHAT QPCTL OSBPL7 NOCT DKFZP434A062 FGF16 DNAJC4 NIN RAB3D TAS2R7 TRADD COX10 PRPS1L1 RBM34 TNFAIP1 PSMC3IP FAM114A2 ZNF358 ULK2 LARP4B NPAP1 DNAJA3 SLC5A4 C12orf43
C22orf46P TMLHE SNTA1 RND3 ALKBH1 GPR135 MOS DCLRE1A PGAP3 C6orf15 OR7A10 TAF4B TOR1B HLCS ARL4D MRTFA ACBD4 RPS15A CXCR1 MLH3 ADAMTS13 WDR4 APTX TBCE TTI2
DGUOK QRICH1 ZNF446 RPS27 WDR25 CDK1 TBL2 CDK5R1 LIMD1 ZNF668 DDX18 LILRA5 GRIK3 BMP8A PATZ1 CRHR2 CCN1 SNX4 PIGO CHRD PHLPP1 ZNF410 TPSD1 SMAD4 HSD17B3
CDK2 NOL6 ACOX3 NHEJ1 IFNA7 GLE1 TRMO SLC5A7 EPM2A PSPN TIAL1 TCF20 AVP ZNF221 POLDIP2 BRF2 POU3F1 PRKY OR10H2 RPL27 CABP5 TRPV5 UTY MCF2 ST7L
FOXE3 KLK15 BRCA1 CRYBA4 PES1 RHOBTB2 PACC1 TRIP4 STAT2 EPPIN CLTA SMAD9 MBD2 ACTA2 GART BECN1 KRTAP5-8 ANTXR1 SCO2 SLC25A20 BCL2L10 VDAC3 EXOSC7 ZNF550 KDM3A
GPR107 TXNRD2 BTRC KDSR CCT5 PRODH2 ASIP EYA3 MYCNOS MOCS3 WNT6 LYZL6 TWNK TNIP2 ANGEL1 ADGB BTNL2 WDR55 RABEPK CNNM2 SYNGR4 LY6G6E MAPK8 RHOBTB1 UTP6
ADAM20 HEYL CDKL2 ALLC DDX51 ULK4 KLF12 TAFAZZIN ABRAXAS2 ME2 GPER1 SNTB2 PRDX3 PTGER1 NAGLU KDM4D ACSBG2 ACTL7B PLPBP P2RY4 BBIP1 MKS1 NUP188 EIF2S1 ANAPC5
HTR1A DKC1 SETDB1 ORAI3 VIM RPS3A SDF2 TOP3A ADGRE3 NT5M OGFR RPS15 CDK13 ASMT MED18 CPN1 NOLC1 PYGO1 RAB3GAP2 PUM3 VPS33A TMCO1 MT4 UBQLN3 SLC39A1
UCN CNDP2 SMYD5 LETM1 UBC DHX15 CCDC51 MAP7D3 NFYC RNGTT OPRL1 SLC6A5 CDKN2A-AS1 KIR2DL1 RBMXL2 MCM3AP ODF1 PREP CTNNA3 ACAT2 DUSP13B NF2 ST8SIA2 IFNA10 SH2B1
ZNF205-AS1 CCT8 PCNA DLX6 EDA SCAND2P GNAI1 CSTF2 CHRNB3 GPR45 H2AC4 BAZ2B UMPS METTL13 CAMKK2 DNAAF8 SYDE1 ATP4A TAS2R13 MPP3 NOL12 FSTL1 DHX32 LGI2 RRP8
